# CPC014 SKB 24H-BRD-A52193669-10.0

Organism: Homo sapiens
Source: Enrichr library LINCS L1000 Chem Pert
Set type: genes differentially expressed after treatment with a drug or compound
Resource: https://clue.io/

Up-regulated or higher (69):
AKAP8L, AKAP9, ANKRD36BP2, APOOL, ARHGAP33, ARHGAP35, ARL6IP1, ATP11A, ATP5F1D, AURKA, BATF, BCLAF1, BSPRY, BTN2A2, CAT, CCL25, CCR9, CD4, CD44, CEP104, CHMP6, CNPY2, CYLD, DICER1, DLEC1,
DNAAF2, DSG2, DYNC1LI1, ELAC2, GLO1, HDC, HERC6, HSP90B1, HSPH1, HUNK, IGHM, ITGA2B, JPT2, KIF18B, KIR2DL1, KIRREL1, KLHL21, MAP2K2, MBNL1, MEIS3P1, MELK, MPP3, MT1G, MTMR7, NABP1,
NBR1, NCR3, NEU2, NOS3, NOX4, NREP, NUBP2, OTOF, PBX1, PHGDH, PMEPA1, PRKCI, PTK2B, RAD50, REG1CP, SDC1, TCP10L3, XPNPEP2, ZNF586

Down-regulated or lower (64):
- AAK1 (AP2 associated kinase 1)
- ACADL (acyl-CoA dehydrogenase long chain)
- ACO2 (aconitase 2)
- ADGRE5 (adhesion G protein-coupled receptor E5)
- ADIPOR2 (adiponectin receptor 2)
- AKR7A3 (aldo-keto reductase family 7 member A3)
- ALDH7A1 (aldehyde dehydrogenase 7 family member A1)
- ANK1 (ankyrin 1)
- AP5S1 (adaptor related protein complex 5 subunit sigma 1)
- API5 (apoptosis inhibitor 5)
- ARHGAP33 (Rho GTPase activating protein 33)
- ASAP3 (ArfGAP with SH3 domain, ankyrin repeat and PH domain 3)
- ASS1 (argininosuccinate synthase 1)
- ATF6 (activating transcription factor 6)
- ATG3 (autophagy related 3)
- BARX2 (BARX homeobox 2)
- CACNB1 (calcium voltage-gated channel auxiliary subunit beta 1)
- CCHCR1 (coiled-coil alpha-helical rod protein 1)
- CD58 (CD58 molecule)
- CDC14A (cell division cycle 14A)
- CDKN2D (cyclin dependent kinase inhibitor 2D)
- CEP83 (centrosomal protein 83)
- CHD9 (chromodomain helicase DNA binding protein 9)
- CLN3 (CLN3 lysosomal/endosomal transmembrane protein, battenin)
- CNOT6 (CCR4-NOT transcription complex subunit 6)
- COPE (coat protein complex I subunit epsilon)
- COQ8A (coenzyme Q8A)
- CPOX (coproporphyrinogen oxidase)
- CREB1 (cAMP responsive element binding protein 1)
- CRIPT (CXXC repeat containing interactor of PDZ3 domain)
- CSTF1 (cleavage stimulation factor subunit 1)
- CTR9 (CTR9 component of Paf1/RNA polymerase II complex)
- DAPK1 (death associated protein kinase 1)
- DKC1 (dyskerin pseudouridine synthase 1)
- DNTTIP2 (deoxynucleotidyltransferase terminal interacting protein 2)
- DPY19L2P2 (DPY19L2 pseudogene 2)
- DUX1 (double homeobox 1)
- EAF2 (ELL associated factor 2)
- EGFR (epidermal growth factor receptor)
- EIF4B (eukaryotic translation initiation factor 4B)
- ERG28 (ergosterol biosynthesis 28 homolog)
- ETAA1 (ETAA1 activator of ATR kinase)
- FAM120A (family with sequence similarity 120 member A)
- GDPD5 (glycerophosphodiester phosphodiesterase domain containing 5)
- GHITM (growth hormone inducible transmembrane protein)
- HAT1 (histone acetyltransferase 1)
- HBB (hemoglobin subunit beta)
- HOOK1 (hook microtubule tethering protein 1)
- HSD17B12 (hydroxysteroid 17-beta dehydrogenase 12)
- INPP5D (inositol polyphosphate-5-phosphatase D)
- LCOR (ligand dependent nuclear receptor corepressor)
- MAGOHB (mago homolog B, exon junction complex subunit)
- MAMLD1 (mastermind like domain containing 1)
- METRN (meteorin, glial cell differentiation regulator)
- MFNG (MFNG O-fucosylpeptide 3-beta-N-acetylglucosaminyltransferase)
- MKNK1 (MAPK interacting serine/threonine kinase 1)
- MTF2 (metal response element binding transcription factor 2)
- NAV2 (neuron navigator 2)
- OR10J1 (olfactory receptor family 10 subfamily J member 1)
- PRLH (prolactin releasing hormone)
- STX1A (syntaxin 1A)
- TBP (TATA-box binding protein)
- TCEA2 (transcription elongation factor A2)
- TNFRSF21 (TNF receptor superfamily member 21)
